# 7-aminocephalosporanic acid-1322

Organism: Homo sapiens
Source: Harmonizome dataset CMAP Signatures of Differentially Expressed Genes for Small Molecules
Set type: small molecule perturbation
Association: gene-small molecule associations by differential expression of gene following small molecule perturbation
Measurement: gene expression by microarray

Increased expression (98):
AAK1, ADISSP, ALDH1L1, ALG12, AOAH, AP3M2, ARMC7, ARMCX4, ASPH, ATP2A2, ATRN, BAHCC1, BBS9, BIN1, C5, CAMSAP1, CATSPERZ, CDR2L, CENPT, CFP, CHD3, COPS8, CPQ, CTSZ, CUL7,
DDAH2, DEAF1, DOK5, EPHB2, FCF1, GFOD2, GPSM3, HFE, HNRNPA3P1, HNRNPUL2, HUS1, IGFBP5, KAT8, KCTD2, LRCH4, MAX, MINK1, MOB3B, NAAA, NCALD, NLE1, NR2F6, OR7E156P, P2RY11, PAFAH1B3,
PAX5, PBXIP1, PCYT2, PEX10, PEX11A, PLIN2, PMP22, PTCRA, QTRT1, RAB33A, RANBP3, RASGRP2, RBM48, RPL35A, SAPCD1, SCAMP4, SCGB2A2, SIN3B, SIRT5, SLC27A5, SLC6A8, SMAD3, SMARCD1, SMYD2, SNAPC4,
SOS2, SOX13, SPEF1, SPTAN1, ST7L, TAF15, TERT, TESK1, THBS1, TMT1A, TNFAIP2, TSR1, TWNK, UBE2D4, UBE3A, UBXN1, VCPIP1, VEGFB, WFDC2, WRAP53, ZMYND8, ZNF747, ZRSR2

Decreased expression (99):
TRAPPC14, ERCC6L, SP140L, CCS, PLEKHO1, CSRNP2, BHLHE41, TMEM38B, PTPN4, HCFC2, DNAJC1, TCTN2, GTPBP6, TNFRSF12A, CD48, ZC2HC1A, EXOC5, SRD5A3, RNF25, H2BC9, AP5S1, CEP295, BSCL2, RNF122, LXN,
FLCN, NME3, MLYCD, LLGL2, C5AR1, GSDME, AUH, KANSL1L, MBD5, SIDT1, BAHD1, ZNF665, ERCC2, FAM184A, WNT10B, TMEM242, KLHL21, GATC, BLVRB, KAT2A, BMAL2, LIMD2, UBE2NL, TBC1D17, AGO4,
AMIGO2, C1orf35, IGSF6, IMPDH1, GSTM3, PLEKHA5, TMEM50B, FHIT, TUFT1, TMBIM1, ZNF227, LRRK1, SLC29A3, DLST, CYBA, MAP4K3, MDM4, COG4, FES, ABHD17B, GMEB1, SMA4, LIG4, OLR1, RTL8C,
GTF2I, ZNF506, ANKRD40, PLS1, LAMP5, PHLDA2, HSPA4L, ZC3H12A, PIM1, TRIM25, ZBTB6, DRAP1, CEP97, RFNG, NABP2, TSPYL2, SLC12A2, LINC00597, SHPK, SPINK2, TBCCD1, PIAS3, CA5BP1, RAB8B
